Organism: Homo sapiens
Source: Harmonizome dataset NIBR DRUG-seq U2OS MoA Box Gene Expression Profiles
Set type: drug perturbation
Association: gene-drug perturbation associations by differential expression of gene following drug perturbation
Measurement: gene expression by RNA-seq

Increased expression (2):
RNASEK, PRMT9

Decreased expression (39):
- EGLN2 (egl-9 family hypoxia inducible factor 2)
- POC1A (POC1 centriolar protein A)
- GMPPB (GDP-mannose pyrophosphorylase B)
- ZNF574 (zinc finger protein 574)
- JADE1 (jade family PHD finger 1)
- FJX1 (four-jointed box kinase 1)
- NUDT22 (nudix hydrolase 22)
- SNTA1 (syntrophin alpha 1)
- CD320 (CD320 molecule)
- CRTC3 (CREB regulated transcription coactivator 3)
- PDIA3 (protein disulfide isomerase family A member 3)
- C19orf12 (chromosome 19 open reading frame 12)
- MVK (mevalonate kinase)
- ZBTB45 (zinc finger and BTB domain containing 45)
- MGRN1 (mahogunin ring finger 1)
- CYTH2 (cytohesin 2)
- UBE2V1 (ubiquitin conjugating enzyme E2 V1)
- RPUSD1 (RNA pseudouridine synthase domain containing 1)
- OGDH (oxoglutarate dehydrogenase)
- PFKM (phosphofructokinase, muscle)
- PARVB (parvin beta)
- CD276 (CD276 molecule)
- COLGALT1 (collagen beta(1-O)galactosyltransferase 1)
- ERCC3 (ERCC excision repair 3, TFIIH core complex helicase subunit)
- TMEM54 (transmembrane protein 54)
- LEPROT (leptin receptor overlapping transcript)
- SRMS (src-related kinase lacking C-terminal regulatory tyrosine and N-terminal myristylation sites)
- ADCY8 (adenylate cyclase 8)
- TGIF2 (TGFB induced factor homeobox 2)
- PRXL2B (peroxiredoxin like 2B)
- HSPA13 (heat shock protein family A (Hsp70) member 13)
- MAP4K2 (mitogen-activated protein kinase kinase kinase kinase 2)
- GSK3B (glycogen synthase kinase 3 beta)
- IFT52 (intraflagellar transport 52)
- DDX54 (DEAD-box helicase 54)
- TTYH3 (tweety family member 3)
- P4HB (prolyl 4-hydroxylase subunit beta)
- PDLIM3 (PDZ and LIM domain 3)
- FLNB (filamin B)

Gene list: BD-98-XW77_0.01uM
Dose=0.01uM (Novartis)
